Gene set: PP-2
Species: Homo sapiens
Database: Enrichr library LINCS L1000 Chem Pert Consensus Sigs
Set type: genes differentially expressed after treatment with a drug or compound
Resource: https://maayanlab.cloud/sigcom-lincs/#/Download

Up-regulated or higher (245):
CYBA, PDGFRL, IFITM3, CA12, BDH2, ZCCHC24, SLC2A10, ALDH6A1, CBX7, CPS1, FOXF1, A2M, UBE2L6, SPARCL1, FYN, CFB, DEPP1, CASP9, EFEMP1, CHMP2A, SERPINF1, CSGALNACT1, ORAI3, IFITM1, PTGIS,
PLPP2, NINL, TNFSF10, KYNU, ACKR3, MTUS1, PCMTD2, DCN, ST6GAL1, PDZRN3, RGS2, SALL2, CCL8, PDCD4, ANG, PLCB1, PLEKHA5, PTGES, BLNK, SH3BP5, MGP, NUPR1, PRDX2, CYP1B1, RGS5,
FBLN1, FOXO1, PSAP, NID2, TCEA2, COL15A1, SOX4, BTBD3, KLHDC2, GPRASP1, PDE1A, ADH1B, NUMA1, PLA2G2A, PSMB9, COL3A1, HNMT, TNFAIP6, PBX1, PLSCR4, CDKN2C, MXI1, BSG, MSRB2, SERPINB3,
DDB2, SPON2, ABCA8, GUSB, CCNG2, PSD3, PROM1, GPR37, ASS1, PNRC1, ATP9A, BST2, CCNG1, ID1, ALDH2, RARRES2, CA11, SESN1, CD40, MAP2K6, APOD, NFIL3, COLEC12, VGLL4, MPST,
GSDMB, SIDT2, NINJ1, GAS1, JADE2, BTN3A3, OLFM1, IQGAP2, NME3, ADAMTS5, GOLPH3L, WDR19, SELENOP, PSRC1, ECM1, GPD1L, BRD8, EFNA4, SGCE, DHRS3, MAOB, CREBL2, C1RL, ABL1, FXYD1,
CLEC3B, MOCOS, PSMB8, OLFM4, CPE, LRIG1, SLC35E2B, TFF1, MAN1C1, ANGPTL2, SEMA4C, TPD52L1, AKR1C2, SCPEP1, APPBP2, ADIRF, TCIM, B4GAT1, FAXDC2, CST3, SLC39A6, ABCA1, FOXO4, FKBP1B, ARHGEF3,
PLPP3, CHI3L1, GRIA2, LUM, GLUL, CDKN1B, AUH, PLPP1, TECR, KLF9, SELENBP1, BTN3A1, TBC1D16, ASPN, SERPINA3, RNASET2, RALGDS, RARRES1, JCHAIN, IL4R, TGFB3, FUCA1, MMP12, IGFBP2, DNAJA3,
GRN, IDH1, TFF3, DDIT4, EPHX1, CLU, TOP2A, C1S, TRIM2, AQP1, FXYD6, MYLIP, PLAAT4, VCAM1, BCL3, SH3BGRL, SOCS2, LAMA4, HLA-F, GBP2, CXCL6, SOD2, CEBPD, C1R, TFPI,
S100P, WWOX, TSPAN7, GPX3, CLCA4, CFH, IFITM2, SNX1, OSR2, BCL11A, SFRP1, DCLK1, AKR1C1, DPM3, PDGFD, TMX4, KCNJ2, SYT17, HSD17B2, CTSH, BASP1, RNF5, IGFBP4, TNKS, CD14,
EFNA1, IMPA2, TMT1A, PPP1R3C, NNMT, COBL, ABCG1, TGIF1, CDC25B, AKR1C3, SORBS2, HHEX, NDRG2, DNAJC12, PCK1, ENPP2, HBP1, IGFBP5, HLA-B, RNF130

Down-regulated or lower (246):
BICD2, NDUFAB1, PNO1, COQ10B, RGS4, HSPB7, KLF6, GSPT1, MSMO1, MAFF, SQLE, PMAIP1, NEFM, HMGCS1, NPR3, DENR, MICALL1, TRA2B, CCND1, DHCR24, HOXC6, S100A10, CCDC86, ABCE1, ALCAM,
AMD1, FOXD1, DLX2, GADD45B, CCT5, GLS, ITGA4, HSPA8, KPNA4, HSPD1, JUN, SERPINB7, HK1, EIF1AX, ODC1, DLC1, PHLDA1, ANPEP, RBMS1, CD69, TSC22D2, F3, SLC31A2, EGR1, RAB32,
TM4SF1, FAR2, RTN4, STK17A, VCL, PPIF, PPP1R15A, GRPEL1, TCP11L1, NME1, GATAD2A, SPTLC2, PF4, AGO2, JPT2, TRH, RRM2, CAVIN1, CKS2, TNFRSF12A, MRTO4, UPP1, ETS1, ITGA5, SFPQ,
CHORDC1, MRPL3, HSPA1A, LIMS1, MICAL2, SAMD4A, DUSP6, PEA15, UTP11, FABP7, BTG3, HNRNPAB, EIF5A, G3BP1, SERPINE1, CTPS1, RRP15, HIGD1A, MAP7D1, SRSF7, TFRC, THBS1, GLIPR1, SSR3, CDV3,
BOP1, MOK, TXNDC9, GLRX2, DUSP14, CMC2, CDH2, DUSP3, ARPC2, WDR77, EIF5B, KRT34, PSMD12, LYPD1, KPNB1, CCT6A, CLIC5, YRDC, DUSP2, TUBB2A, MYC, KLF10, EAF2, FOSL1, PUM3,
NAV3, NAA15, SFTPA2, KLK6, PSMD1, ATF3, CCN2, HLA-DQA1, EREG, BAG3, SLC7A6, GADD45A, LRRC15, NIP7, MCL1, PHACTR1, IDH3A, MSLN, LSM1, WWC1, PPRC1, TNNC1, IGF2BP2, NDNF, CORO1C,
WT1, RASA1, ELOC, CYCS, SYNCRIP, JMJD6, HSP90AA1, COL2A1, NRAS, ACTN1, PLEKHJ1, PXN, MPO, TUBB4B, YKT6, PWP1, SMS, RAB3B, HAS2, TIGAR, ACTR3, CYP4B1, RAP1B, INHBA, PNP,
WSB2, NRG1, DKK1, CCT2, SFTPB, SFTPC, ELN, PTRH2, F2RL1, CXCL8, DNAJC6, SERPINB2, GPC3, RBM14, PLAUR, FOSB, PHLDA2, DDX21, MYBL1, NEDD4, HACD2, RRS1, GABPB1, CEMIP2, EGR3,
ENC1, EBNA1BP2, EMP1, DNAJA1, EIF4G2, DLK1, LRRC59, PTGS2, POPDC3, KPNA3, SNRPA1, ANXA1, TFB2M, PPBP, BAMBI, NOP16, HMGA2, PTX3, NDUFAF4, TIMM17A, HSPH1, NRIP3, HSPA6, IRAK1, CRLF3,
KLF7, IL7R, PVR, PSMD14, MRPL15, SLIRP, LTBP2, RAN, JPT1, SLC25A32, ZYX, EDN1, NUP58, HBEGF, SMURF2, STEAP1B, TSLIG3A, WWC2, STK10, SLC20A1, ITGA6
